Organism: Homo sapiens
Source: Enrichr library LINCS L1000 Chem Pert
Set type: genes differentially expressed after treatment with a drug or compound
Resource: https://clue.io/

Up-regulated or higher (41):
- EIF2B3 (eukaryotic translation initiation factor 2B subunit gamma)
- LAMP5 (lysosome associated membrane protein 5)
- CTRB2 (chymotrypsinogen B2)
- RASA1 (RAS p21 protein activator 1)
- RASGRF1 (Ras protein specific guanine nucleotide releasing factor 1)
- CLDN7 (claudin 7)
- FGA (fibrinogen alpha chain)
- DOCK1 (dedicator of cytokinesis 1)
- OLFML2B (olfactomedin like 2B)
- VAV3 (vav guanine nucleotide exchange factor 3)
- PHKB (phosphorylase kinase regulatory subunit beta)
- AP3S2 (adaptor related protein complex 3 subunit sigma 2)
- HMBS (hydroxymethylbilane synthase)
- SMNDC1 (survival motor neuron domain containing 1)
- TLCD3A (TLC domain containing 3A)
- IFNA2 (interferon alpha 2)
- YJU2 (YJU2 splicing factor homolog)
- CROCC (ciliary rootlet coiled-coil, rootletin)
- ADH5 (alcohol dehydrogenase 5 (class III), chi polypeptide)
- DERA (deoxyribose-phosphate aldolase)
- DSP (desmoplakin)
- C1QB (complement C1q B chain)
- CRELD1 (CRELD disulfide isomerase 1)
- NFIB (nuclear factor I B)
- BAZ2A (bromodomain adjacent to zinc finger domain 2A)
- SGF29 (SAGA complex associated factor 29)
- IMPG1 (interphotoreceptor matrix proteoglycan 1)
- B3GALT2 (beta-1,3-galactosyltransferase 2)
- GPRASP3 (G protein-coupled receptor associated sorting protein family member 3)
- TMEM230 (transmembrane protein 230)
- CACNA2D2 (calcium voltage-gated channel auxiliary subunit alpha2delta 2)
- EMC7 (ER membrane protein complex subunit 7)
- CACYBP (calcyclin binding protein)
- ACTL8 (actin like 8)
- ASAP2 (ArfGAP with SH3 domain, ankyrin repeat and PH domain 2)
- OXCT1 (3-oxoacid CoA-transferase 1)
- EPB41L2 (erythrocyte membrane protein band 4.1 like 2)
- ANXA11 (annexin A11)
- CORO1A (coronin 1A)
- CPA2 (carboxypeptidase A2)
- ELK4 (ETS transcription factor ELK4)

Down-regulated or lower (16):
- DUSP3 (dual specificity phosphatase 3)
- ACTB (actin beta)
- AMD1 (adenosylmethionine decarboxylase 1)
- DPM3 (dolichyl-phosphate mannosyltransferase subunit 3, regulatory)
- TM9SF3 (transmembrane 9 superfamily member 3)
- IGHM (immunoglobulin heavy constant mu)
- CA4 (carbonic anhydrase 4)
- BLK (BLK proto-oncogene, Src family tyrosine kinase)
- CES3 (carboxylesterase 3)
- ACOX1 (acyl-CoA oxidase 1)
- HDAC6 (histone deacetylase 6)
- MYL9 (myosin light chain 9)
- LSR (lipolysis stimulated lipoprotein receptor)
- MYCBP (MYC binding protein)
- IL22RA1 (interleukin 22 receptor subunit alpha 1)
- CDKN1A (cyclin dependent kinase inhibitor 1A)

Gene set: CPC014 PC3 24H-e0886-10.0
